Set: Cstb KO mouse GSE47516 sample 3045
Species: Mus musculus
Database: Enrichr library Gene Perturbations from GEO
Study: GSE47516
Set type: genes differentially expressed after knockdown, knockout, mutation or overexpression of the named gene
Resource: http://www.ncbi.nlm.nih.gov/geo/

Up-regulated or higher (149):
- 130004C03
- 1700003E16Rik (RIKEN cDNA 1700003E16 gene)
- 1700122O11Rik (RIKEN cDNA 1700122O11 gene)
- 2010109K09Rik (RIKEN cDNA 2010109K09 gene)
- 2310007J06Rik (RIKEN cDNA 2310007J06 gene)
- 2310008B10Rik (RIKEN cDNA 2310008B10 gene)
- 2310050P20Rik (RIKEN cDNA 2310050P20 gene)
- 2310067E19Rik (RIKEN cDNA 2310067E19 gene)
- 2510017J16Rik (RIKEN cDNA 2510017J16 gene)
- 2610011E03Rik (RIKEN cDNA 2610011E03 gene)
- 2900027M19Rik (RIKEN cDNA 2900027M19 gene)
- 2900084O13Rik (RIKEN cDNA 2900084O13 gene)
- 3110080O07Rik (RIKEN cDNA 3110080O07 gene)
- 4122401K19Rik (RIKEN cDNA 4122401K19 gene)
- 4833414E09Rik (RIKEN cDNA 4833414E09 gene)
- 4833428M15Rik (RIKEN cDNA 4833428M15 gene)
- 4930588G05Rik (RIKEN cDNA 4930588G05 gene)
- 4931432E15Rik (RIKEN cDNA 4931432E15 gene)
- 5230400M03Rik (RIKEN cDNA 5230400M03 gene)
- 5330423I11Rik (RIKEN cDNA 5330423I11 gene)
- 5330430B06Rik (RIKEN cDNA 5330430B06 gene)
- 5430434F05Rik (RIKEN cDNA 5430434F05 gene)
- 5730409N24Rik (RIKEN cDNA 5730409N24 gene)
- 5830474E16Rik (RIKEN cDNA 5830474E16 gene)
- 5830490A04Rik (RIKEN cDNA 5830490A04 gene)
- 5930405F01Rik (RIKEN cDNA 5930405F01 gene)
- 5930433N17Rik (RIKEN cDNA 5930433N17 gene)
- 6330415B21Rik (RIKEN cDNA 6330415B21 gene)
- 6330417A16Rik (RIKEN cDNA 6330417A16 gene)
- 6330436F06RIK
- 6330510M09Rik (RIKEN cDNA 6330510M09 gene)
- 6720403M19RIK
- 6820402I19Rik (RIKEN cDNA 6820402I19 gene)
- 8030445P17Rik (RIKEN cDNA 8030445P17 gene)
- 8030494B02RIK
- 9230110I02Rik (RIKEN cDNA 9230110I02 gene)
- 9330177L23RIK
- 9330199C07Rik (RIKEN cDNA 9330199C07 gene)
- 9430011C21Rik (RIKEN cDNA 9430011C21 gene)
- 9430047L24Rik (RIKEN cDNA 9430047L24 gene)
- 9630005C17Rik (RIKEN cDNA 9630005C17 gene)
- 9630021D06RIK
- A230059L01Rik (RIKEN cDNA A230059L01 gene)
- A230071A22Rik (RIKEN cDNA A230071A22 gene)
- A230103L15Rik
- A330076H08Rik (RIKEN cDNA A330076H08 gene)
- A430081F14RIK
- A630081D01Rik (RIKEN cDNA A630081D01 gene)
- A730009E18Rik (RIKEN cDNA A730009E18 gene)
- A730073F16RIK
- A830091E24
- A930035E12RIK
- AA409261 (expressed sequence AA409261)
- AA409587 (expressed sequence AA409587)
- AA986715 (expressed sequence AA986715)
- Abca2 (ATP-binding cassette, sub-family A member 2)
- Ago2 (argonaute RISC catalytic subunit 2)
- AI451458 (expressed sequence AI451458)
- AI480624 (expressed sequence AI480624)
- AL023051 (expressed sequence AL023051)
- Ark2n (arkadia (RNF111) N-terminal like PKA signaling regulator 2N)
- AU021025 (expressed sequence AU021025)
- AU021128 (expressed sequence AU021128)
- AW555355 (expressed sequence AW555355)
- B430203I24Rik (RIKEN cDNA B430203I24 gene)
- B930025B16Rik (RIKEN cDNA B930025B16 gene)
- B930068K11Rik (RIKEN cDNA B930068K11 gene)
- B930096F20RIK
- BB211804 (expressed sequence BB211804)
- BB283564 (expressed sequence BB283564)
- Bst2 (bone marrow stromal cell antigen 2)
- C030026M15Rik (RIKEN cDNA C030026M15 gene)
- C130034I24Rik (RIKEN cDNA C130034I24 gene)
- C130057M05Rik (RIKEN cDNA C130057M05 gene)
- C130075A20Rik
- C230011H18Rik (RIKEN cDNA C230011H18 gene)
- C3 (complement component 3)
- C430003N24Rik (RIKEN cDNA C430003N24 gene)
- C530014P21Rik (RIKEN cDNA C530014P21 gene)
- C630016I17Rik (RIKEN cDNA C630016I17 gene)
- C80258 (expressed sequence C80258)
- Cp (ceruloplasmin)
- Cstb (cystatin B)
- Cxcl1 (C-X-C motif chemokine ligand 1)
- Cxcl10 (C-X-C motif chemokine ligand 10)
- Cxcl5 (C-X-C motif chemokine ligand 5)
- D15Wsu126e (DNA segment, Chr 15, Wayne State University 126, expressed)
- D1Ertd564e (DNA segment, Chr 1, ERATO Doi 564, expressed)
- D5Ertd255e (DNA segment, Chr 5, ERATO Doi 255, expressed)
- Ddx3y (DEAD box helicase 3, Y-linked)
- Dtx3l (deltex 3-like, E3 ubiquitin ligase)
- E330018D03RIK
- E430024C06RIK
- Eif2ak2 (eukaryotic translation initiation factor 2-alpha kinase 2)
- Eif2s3y (eukaryotic translation initiation factor 2, subunit 3, structural gene Y-linked)
- Fyb1 (FYN binding protein 1)
- Gan (giant axonal neuropathy)
- Gbp10 (guanylate-binding protein 10)
- Gbp3 (guanylate binding protein 3)
- Gbp7 (guanylate binding protein 7)
- Gm15666 (predicted gene 15666)
- Gm20199 (predicted gene, 20199)
- H2-T11-ps (histocompatibility 2, T region locus 11, pseudogene)
- Ifi27 (interferon, alpha-inducible protein 27)
- Ifi27l2a (interferon, alpha-inducible protein 27 like 2A)
- Ifi44 (interferon-induced protein 44)
- Ifit1 (interferon-induced protein with tetratricopeptide repeats 1)
- Igtp (interferon gamma induced GTPase)
- Irf7 (interferon regulatory factor 7)
- Irf9 (interferon regulatory factor 9)
- Irgm1 (immunity-related GTPase family M member 1)
- Isg15 (ISG15 ubiquitin-like modifier)
- Klk1b5 (kallikrein 1-related peptidase b5)
- Lcn2 (lipocalin 2)
- Lgals3bp (lectin, galactoside-binding, soluble, 3 binding protein)
- LOC552901
- LOC552911
- Mageb16 (MAGE family member B16)
- Mamld1 (mastermind-like domain containing 1)
- Marchf3 (membrane associated ring-CH-type finger 3)
- Mmp12 (matrix metallopeptidase 12)
- Nmnat2 (nicotinamide nucleotide adenylyltransferase 2)
- Oas1a (2'-5' oligoadenylate synthetase 1A)
- Oas1b (2'-5' oligoadenylate synthetase 1B)
- Oasl2 (2'-5' oligoadenylate synthetase-like 2)
- Parp9 (poly (ADP-ribose) polymerase family, member 9)
- Pdcd5-ps (programmed cell death 5, pseudogene)
- Pde4d (phosphodiesterase 4D, cAMP specific)
- Prp2 (proline rich protein 2)
- Rgs1 (regulator of G-protein signaling 1)
- Rian (RNA imprinted and accumulated in nucleus)
- Rigi (RNA sensor RIG-I)
- Rtp4 (receptor transporter protein 4)
- Sema3c (sema domain, immunoglobulin domain (Ig), short basic domain, secreted, (semaphorin) 3C)
- Septin1 (septin 1)
- Serpina1c (serine (or cysteine) peptidase inhibitor, clade A, member 1C)
- Slc2a13 (solute carrier family 2 (facilitated glucose transporter), member 13)
- Sorcs1 (sortilin-related VPS10 domain containing receptor 1)
- Speer3 (spermatogenesis associated glutamate (E)-rich protein 3)
- Srp54b (signal recognition particle 54B)
- Srrm4os (serine/arginine repetitive matrix 4, opposite strand)
- Stat1 (signal transducer and activator of transcription 1)
- Steap4 (STEAP family member 4)
- Usp18 (ubiquitin specific peptidase 18)
- Uty (ubiquitously transcribed tetratricopeptide repeat containing, Y-linked)
- Xaf1 (XIAP associated factor 1)
- Xkr6 (XK related 6)
- Xrn1 (5'-3' exoribonuclease 1)
- Zic2 (zinc finger protein of the cerebellum 2)

Down-regulated or lower (451):
Hspa1b, Lrrk2, Med21, Emp1, H2az2, Plce1, Efemp1, Rnase4, 3110040N11Rik, Efs, Lrrc75a, Fgf7, Cthrc1, S100a6, Ndrg2, Kif2c, Vgll3, H2bc4, Uhrf1, Rfc5, Lmcd1, Pbk, E2f7, Nnt, Actg2,
Cdc25c, Rpl22l1, Bora, Nupr1, Wwtr1, Cd248, Pdgfrl, Naf1, Myadm, S100a11, Egr1, Tshz1, Nid2, Ackr3, Prrx2, Ttk, Tesk2, Ift80, Nhp2, Pxdn, Pole, Prss23, Lox, Cenpe, Pacrgl,
Psat1, E130114P18Rik, Zcchc24, Mt2, Pcolce, Spc24, Akr1b1, Csrp2, Pttg1, Timp1, Plk1, Pradc1, Errfi1, Hat1, Ppic, Chsy1, Wdr35, Tmed10, Plekhg2, Cenpi, Ube2t, Espl1, Rgcc, Tafa2, Nup37,
Tpm4, Cyp39a1, Gm2223, Sh3bgrl, Tfpi2, Fkbp10, Ptgs2, Aard, Vcl, Knstrn, Pdlim3, Ccn1, Pgm3, Ect2, Gucy1a1, Gins2, Ccn2, Olig2, Birc5, Pierce2, 2610005L07Rik, Col4a1, Gpx8, Bgn, Gm3579,
Hmgn2-ps1, Mns1, Kctd12b, Rgs4, 1810010H24Rik, Pgm5, Oat, Mcm6, Bub1, Fn1, Ccn4, F3, Hmmr, Fkbp9, Elovl2, Hsph1, Sertad4b, Mdfic, Abca1, Cdc20, Igfbp6, Haspin, Uaca, Vim, Mmachc,
Cks2, Mcm3, S100a10, Bub1b, Kntc1, Cdh11, Col6a3, Ppid, Rrm2, Cmtm3, Mdk, H19, Stil, Fam110a, Sack1d, Ccnb2, 4930503L19Rik, Smim48, Tfpi, Cd1d1, Ufl1, Psph, Dhrs4, Ttr, Dnajc9,
Copz2, Cip2a, Bicc1, Pamr1, Ptgr1, Akr1b8, Gpt2, Postn, Lgals1, S100a4, Rfx4, Ezh2, Sox2, Ift70b, Cep55, Gusb, Cav1, Zfand4, Arhgef39, Cdca5, Plpp3, Adrb1, Aspm, Eomes, Mad2l1,
Trip6, Cxcr4, Tmem123, Col4a2, Gstk1, Tspan12, Fbn1, Klhl13, Filip1l, Abracl, Pabir2, Cdk5rap1, Hsdl2, Pmp22, Mical1, Pdgfrb, Morn2, Hsd11b2, Sumf1, Ccnq, Loxl2, Nudt19, Kif22, Enpp1, Ube2c,
Ampd3, D17H6S56E-5, Galnt18, Zfp36l1, Col18a1, Cenpf, Ift74, Efhd1, Ccnb1, Smc4, Mcm5, Foxc1, Ndc80, Serpinf1, Rpa2, Shcbp1, Rnf26, Gm6682, Acot1, Fbxo5, Pacsin2, Tpm2, Prim1, Oaf, Mcm7,
Zwilch, Mettl9, Rps27l, Tjp2, Lum, Aldh1a2, Oip5, Ednrb, Nuf2, Trim59, Crym, AI256396, Gpx7, Serinc5, Col1a1, Prps1l3, Spag5, Arl6, Esco2, Myl9, Pno1, Otx2, Anxa5, Dclk3, Dnajc15,
Serpinb6a, Cenpl, Pbdc1, Dlgap5, Syce2, Ggh, Irx5, Bmper, Kcnn2, Rhoj, Islr, Psmc3ip, Fam117a, Crlf1, Kif20a, Crtap, Arhgdib, Tinagl1, Pcdh8, Igf2, Cenph, Msn, Lama1, Mcm2, Gng11,
Hes1, GM6453, Mis18a, Cryab, Ahcy, Id4, Lap3, Bhlhe40, Asf1b, Rfc3, Anln, Rnf182, Mir100hg, Ttc8, Lix1l, Emp3, Dbr1, Tmc4, Snx7, Aurkb, Nr4a1, Gsta4, Kpna2, Nxt2, Mki67,
Ctsh, Anp32b, Tekt5, Adgra2, Tacc3, Adm, Eef1b2, Gstt1, Rfc4, Dnttip2, Ckap2, Grp, Mfge8, Ncaph, Rbp1, Eci2, Cenpa, 2810459M11Rik, Galk1, Pdlim2, Abhd3, Smim3, Baz1a, Nde1, Hspb1,
Cdca8, Pcolce2, Tpx2, Csrp1, Rnaseh2a, Klf10, Hacd4, Tead2, Cenpp, Wls, Melk, Ppm1m, Xist, Kif18b, Phgdh, Paics, Rlbp1, Chtf18, Cnn2, Gm17748, Gja1, Sgo1, F630007L15Rik, Vasn, Itga8,
Adat2, Rad1, Timp3, Csad, Smarcd3, AI464131, Anxa1, Nr2f1, Mlf1, Nusap1, Cavin2, Serpine1, Gask1b, Sned1, Ncapg, Kdelr3, Dcn, Depdc1a, Cfap300, Gas2l3, 2810408I11Rik, Rad51ap1, Sord, Kif11, Smtn,
Myh8, Ascl1, Tk1, Lamp2, Kif4, Col3a1, Gpr137b, Hmgn5, Mcm4, Tgfb3, Thbd, Racgap1, Dctn5, Thbs1, Ccnd1, Cdc6, Gsto1, Tgfbi, Plk4, Cdk1, Rad51, Cep83os, Pdgfra, Top2a, Parva,
Larp7, Anxa3, Tes, Gm8096, Cks1b, Lrif1, Cdkn3, Jun, Rida, Serpinh1, Tox3, Hmgb2, Ckap2l, Tbx18, Tmem47, Calr, Dsn1, Col5a2, Pimreg, Scrg1, Cat, Rcn3, Prc1, Mfap4, Fam111a,
Gnai2, H2ax, Col1a2, 6430706D22Rik, Manf, Hmga2, Sgo2a, Cenpq, Mtap, Depdc1b, Tagln, Cnn1, Arhgap11a, Pla2g7, Cdk4, Jpt2, Fbln2, Col5a1, Cdc25b, Fstl1, Dusp1, Gmnn, Cdca2, Phldb2, Nherf1,
Ccna2
